Gene list: Klf4 Knockdown Human Keratinocytes GSE137410 1
Species: Homo sapiens
Database: Enrichr library RNAseq Automatic GEO Signatures Human
Study: GSE137410
Set type: genes differentially expressed between conditions of a GEO RNA-seq study

Up-regulated or higher (250):
ATP1A1, DDR1, IGFBP6, S100A9, C1S, PROCR, TGM2, CA2, PPTC7, EIF4G2, SPTSSA, GRAMD2B, LYPD3, SERPINB4, EFNA3, SAA2, STARD10, SUMO2, TMEM164, PPP1CB, GBP2, ATOX1, SERPINB3, ERBB3, GDA,
SPRR1B, ELOVL1, PPP1CC, PIP4K2B, CLIC3, FAXDC2, SAT1, SERPINB13, TNS3, GSTP1, ALDH3B2, RBM8A, PCBP2, HACD2, IL1R1, PLIN3, TRIM29, MATN2, EFNA1, CDC25B, DUOXA1, IGFBP2, KDM4A, TGM1, TMT1A,
PKM, MAPK9, KCTD10, DCAF7, TP53I3, NCS1, SOCS3, ALOX15B, HIF1A, TRAK1, AKR1B10, GJB2, ZMAT3, PDZK1IP1, IDS, BCAT2, P3H2, CPA4, ACSS2, DBI, ATP1B1, CFB, KYNU, RTN4RL1, C1R,
PROM2, CKMT1B, GSTA4, CKB, MAFB, ALDH4A1, DHRS1, IL18, CDR2L, SH3GLB1, RDH16, PTGS2, RCAN1, RAB3D, NREP, WNT7B, GPRC5A, MUC1, NCF2, FXYD3, SGPP1, ZNF185, DNER, BOK, EZR,
GTF2F2, CD24, MYORG, WNT10A, CROT, ENAH, ADIRF, GLTP, IGSF3, BAG1, A4GALT, CCDC69, CTNNBIP1, EPGN, GABARAPL2, PDPN, GLUL, AKR1B15, BRK1, COPS8, RRP1B, CLEC7A, CTDSP2, DPYD, AK4,
CES2, NDUFB5, CLDN4, IRAK1, ST6GALNAC2, NFKBIZ, MORF4L1, TM4SF1, ANXA4, CDA, KRT80, DLST, PTGES, SCEL, SACK1A, UFC1, MGAM, C1orf21, SERTAD2, RAPGEFL1, S100A8, ADGRF1, CCNG2, DUSP1, SAA1,
ARRDC1, SDHC, SMAD3, CAPNS2, GBP1, TMEM79, DCN, PAK6, MYD88, ARLN, BTG2, PACSIN2, GJB6, WBP1L, LGALSL, TMEM184B, SPOCK1, EMP1, KANK1, DPP4, SPTLC3, SFRP1, IDH2, BMERB1, HSD3B7,
SLC39A8, PLAGL2, RTN4, ATP2B4, A2ML1, LTAP1, TNFRSF21, NFKBIA, YPEL5, TNFAIP1, CAVIN2, GNPDA1, ASAP3, HDAC1, IFNGR1, RHOD, CRABP2, ZNF385A, SEMA3C, B4GALT4, DUSP14, GNAO1, ARID5B, SIRPA, C12orf75,
PEBP1, FARP2, STEAP4, PKP1, KIF3C, OPN3, UPK3BL1, PPP2R1B, FNBP1L, IFITM2, SH3YL1, MMP28, TSPAN1, MARCKSL1, SERPINB5, VDAC3, SNX12, S100A6, TRIM22, VAPB, IVL, TP53BP2, KRT6C, HPSE, FAP,
SLC7A8, MZT1, ENC1, UGT1A6, DIS3, MARCKS, KANK4, SPINT2, ALDOC, GALNT6, CD36, MFAP5, MAEA, RYBP, PNLIPRP3, ITGB6, ATOSB, MAP3K13, IGFBP3, ARF3, CSTA, KRT6B, EVPL, PFKM, PIAS1

Down-regulated or lower (250):
DNAJC3, NUPR1, PTP4A1, SNX5, SURF4, AGR2, SPARC, ADAM8, TREM2, LAMB3, SSR3, SUN2, GXYLT1, CDH4, CHRNB1, TNFRSF6B, WARS1, ATAD1, TOP2A, HMGB2, NTM, OTUD4, HSPA13, LBR, AMIGO2,
TINAGL1, TMEM39A, KRT18, GOT1, DLL1, HYOU1, EPS8, PDIA3, PSAT1, CDK1, UGCG, EDEM1, BNIP3L, PLCH2, STAG1, CADM1, VLDLR, ASNS, COL8A1, GOLT1B, APLP2, NR1D1, RPL22L1, DNAJC10, IER3,
GNB4, ARG2, SRXN1, MSC, AXL, DCBLD2, CYLD, MSRB3, LARP6, TMEM87B, ERO1A, MAMDC2, NUS1, SEL1L, ZNF106, THBS2, FIGNL1, LRRFIP2, LAMC1, SYVN1, STX3, NFE2L3, ZXDB, PEG10, CKAP4,
DDIT3, LRIG3, NT5E, LRIG1, SFXN1, MPZL3, OSTM1, SLC31A1, F3, PDIA6, HSP90B1, HINT3, SLC30A1, RNASE7, PLOD2, ABCG1, KRT81, SESN2, HAS3, SLC35F2, C2CD2, LMAN1, TMED7-TICAM2, TFPI2, HERPUD1,
STOM, CCNB1, CANX, CPSF4, LAMA1, SERPINE2, IGFBP4, NRP1, ASB1, ARSJ, CCNG1, DCP2, IL1RAP, UBE2E3, MDK, ACSL4, TRIB3, SEC24D, SEC24A, MMP14, ZNF655, MARS1, PTPRU, SPRED1, KRT75,
SERP1, TNFRSF10B, E2F7, FAM135A, NFIL3, KRT15, SYPL1, SPRY4, NFIB, SMAD5, NMD3, LARGE2, CCNA2, LIMCH1, NUCB2, TSPAN13, XDH, PYCR1, NUP58, CDCA7L, DYNLL2, RPN2, ATP2A2, GTPBP2, SMS,
CTNNB1, DPY19L1, CAPN2, STC2, QKI, ABCC3, TRAM1, ERRFI1, RAB12, POMGNT1, AKR1C2, XBP1, FAM107B, MBNL1, PDIA4, CBX6, CDH13, TGFBR2, UNC5B, RAI14, CSGALNACT2, SQSTM1, PHC2, HSPA5, SLC39A7,
IGFBP7, PXDN, DUSP5, NEURL1B, PRKAB2, ANTXR2, ZFAND3, ERO1B, GDF15, AKR1C1, NCAPG, ITGA5, NR1D2, LONRF1, COL4A2, FOXA2, GFPT1, PCK2, MOV10, TTPAL, CALR, ALCAM, STAM2, SH2D3A, DDIT4,
VIM, GCLC, SPATS2L, JAZF1, PDIA5, TPX2, WDFY1, ATP11C, YOD1, CCN2, SPECC1L, IRS1, RANGAP1, PCSK9, MTMR6, ESRP1, COLGALT1, FJX1, GPT2, RAB3GAP1, MEIS1, FTL, SMC4, PPP1R15A, CREB3L2,
LAMP2, FYCO1, EGFR, MLEC, FAM8A1, SLC2A9, ZCCHC3, TMCO1, WIPF1, ARHGEF2, RAF1, ITGA3, GALNT7, CTSD, ODC1, ADAM9, HMGA2, TXNDC5, LINC02693, H1-0, NSD2, FN1, QSOX1, PDGFA, SERINC3
